gliclazide-1720
Homo sapiens, Harmonizome dataset CMAP Signatures of Differentially Expressed Genes for Small Molecules

Set type: small molecule perturbation
Association: gene-small molecule associations by differential expression of gene following small molecule perturbation
Measurement: gene expression by microarray

Increased expression (100):
- CAPN5 (calpain 5)
- LPAR3 (lysophosphatidic acid receptor 3)
- WDR13 (WD repeat domain 13)
- KLHL21 (kelch like family member 21)
- TNFSF10 (TNF superfamily member 10)
- ATOSB (atos homolog B)
- FOXO1 (forkhead box O1)
- HEMK1 (HemK methyltransferase 1, mitochondrial release factors N(5)-glutamine)
- TCTN1 (tectonic family member 1)
- RFNG (RFNG O-fucosylpeptide 3-beta-N-acetylglucosaminyltransferase)
- UCN (urocortin)
- CFAP410 (cilia and flagella associated protein 410)
- DDX6 (DEAD-box helicase 6)
- DDAH2 (DDAH family member 2, ADMA-independent)
- MED20 (mediator complex subunit 20)
- ZC3H7B (zinc finger CCCH-type containing 7B)
- RETREG1 (reticulophagy regulator 1)
- SDF2L1 (stromal cell derived factor 2 like 1)
- PDCD6 (programmed cell death 6)
- QPCT (glutaminyl-peptide cyclotransferase)
- CRIP1 (cysteine rich protein 1)
- CEP152 (centrosomal protein 152)
- ODF2 (outer dense fiber of sperm tails 2)
- BLVRA (biliverdin reductase A)
- PADI1 (peptidyl arginine deiminase 1)
- SLC7A8 (solute carrier family 7 member 8)
- NCAPH2 (non-SMC condensin II complex subunit H2)
- CD70 (CD70 molecule)
- RNF216 (ring finger protein 216)
- CTDP1 (CTD phosphatase 1)
- ARL4C (ARF like GTPase 4C)
- KRT32 (keratin 32)
- TMED1 (transmembrane p24 trafficking protein 1)
- MLLT10 (MLLT10 histone lysine methyltransferase DOT1L cofactor)
- FLRT1 (fibronectin leucine rich transmembrane protein 1)
- BMP7 (bone morphogenetic protein 7)
- FBXO31 (F-box protein 31)
- TBC1D22A (TBC1 domain family member 22A)
- PDLIM7 (PDZ and LIM domain 7)
- CAMSAP2 (calmodulin regulated spectrin associated protein family member 2)
- RHOT2 (ras homolog family member T2)
- FHL1 (four and a half LIM domains 1)
- PAFAH1B3 (platelet activating factor acetylhydrolase 1b catalytic subunit 3)
- SLC39A9 (solute carrier family 39 member 9)
- CEACAM4 (CEA cell adhesion molecule 4)
- PLA2G5 (phospholipase A2 group V)
- PLEKHO1 (pleckstrin homology domain containing O1)
- ARVCF (ARVCF delta catenin family member)
- PAQR6 (progestin and adipoQ receptor family member 6)
- MAPK10 (mitogen-activated protein kinase 10)
- NPC1L1 (NPC1 like intracellular cholesterol transporter 1)
- APC (APC regulator of Wnt signaling pathway)
- DUS2 (dihydrouridine synthase 2)
- DGAT1 (diacylglycerol O-acyltransferase 1)
- ELF2 (E74 like ETS transcription factor 2)
- RUNX1 (RUNX family transcription factor 1)
- ACAN (aggrecan)
- KLF3 (KLF transcription factor 3)
- CACNG4 (calcium voltage-gated channel auxiliary subunit gamma 4)
- BICDL1 (BICD family like cargo adaptor 1)
- SIDT2 (SID1 transmembrane family member 2)
- GDPD5 (glycerophosphodiester phosphodiesterase domain containing 5)
- DSG2 (desmoglein 2)
- SIRAL2 (SIR2 antiphage like 2)
- RAB11B (RAB11B, member RAS oncogene family)
- METTL13 (methyltransferase 13, eEF1A N-terminus and K55)
- BMAL2 (basic helix-loop-helix ARNT like 2)
- NUP210 (nucleoporin 210)
- SLC17A4 (solute carrier family 17 member 4)
- ARHGAP33 (Rho GTPase activating protein 33)
- STEEP1 (STING1 ER exit protein 1)
- DECR2 (2,4-dienoyl-CoA reductase 2)
- POMT1 (protein O-mannosyltransferase 1)
- SLC6A3 (solute carrier family 6 member 3)
- GNPTAB (N-acetylglucosamine-1-phosphate transferase subunits alpha and beta)
- PKNOX2 (PBX/knotted 1 homeobox 2)
- MPPE1 (metallophosphoesterase 1)
- CLTCL1 (clathrin heavy chain like 1)
- RIPK2 (receptor interacting serine/threonine kinase 2)
- CD5 (CD5 molecule)
- FASTK (Fas activated serine/threonine kinase)
- SGSH (N-sulfoglucosamine sulfohydrolase)
- EMC9 (ER membrane protein complex subunit 9)
- PCDHB6 (protocadherin beta 6)
- SLC10A1 (solute carrier family 10 member 1)
- APBA2 (amyloid beta precursor protein binding family A member 2)
- GRB10 (growth factor receptor bound protein 10)
- PIAS4 (protein inhibitor of activated STAT 4)
- MTERF4 (mitochondrial transcription termination factor 4)
- PRDM11 (PR/SET domain 11)
- CTTN (cortactin)
- FBLN1 (fibulin 1)
- WWP2 (WW domain containing E3 ubiquitin protein ligase 2)
- NFAT5 (nuclear factor of activated T cells 5)
- SMG7 (SMG7 nonsense mediated mRNA decay factor)
- PPIL2 (peptidylprolyl isomerase like 2)
- HNF1A (HNF1 homeobox A)
- MINK1 (misshapen like kinase 1)
- EFNB3 (ephrin B3)
- TNFRSF21 (TNF receptor superfamily member 21)

Decreased expression (99):
- ACIN1 (apoptotic chromatin condensation inducer 1)
- ALPK1 (alpha kinase 1)
- USP8 (ubiquitin specific peptidase 8)
- ERMP1 (endoplasmic reticulum metallopeptidase 1)
- MINDY3 (MINDY lysine 48 deubiquitinase 3)
- CDC73 (cell division cycle 73)
- DNAJB14 (DnaJ heat shock protein family (Hsp40) member B14)
- DDB1 (damage specific DNA binding protein 1)
- TSR2 (TSR2 ribosome maturation factor)
- SEMA4D (semaphorin 4D)
- TTPAL (alpha tocopherol transfer protein like)
- DDHD2 (DDHD domain containing 2)
- RCOR1 (REST corepressor 1)
- MRM3 (mitochondrial rRNA methyltransferase 3)
- DCAF16 (DDB1 and CUL4 associated factor 16)
- TPST1 (tyrosylprotein sulfotransferase 1)
- GTF2H3 (general transcription factor IIH subunit 3)
- SOHLH2 (spermatogenesis and oogenesis specific basic helix-loop-helix 2)
- COMMD10 (COMM domain containing 10)
- MATK (megakaryocyte-associated tyrosine kinase)
- NHEJ1 (non-homologous end joining factor 1)
- EXOC5 (exocyst complex component 5)
- BCOR (BCL6 corepressor)
- SLC30A9 (solute carrier family 30 member 9)
- NIP7 (nucleolar pre-rRNA processing protein NIP7)
- UBL4A (ubiquitin like 4A)
- ALG6 (ALG6 alpha-1,3-glucosyltransferase)
- WASF1 (WASP family member 1)
- ATP13A3 (ATPase 13A3)
- SUCO (SUN domain containing ossification factor)
- DLEU2 (deleted in lymphocytic leukemia 2)
- CTSK (cathepsin K)
- TMEM14A (transmembrane protein 14A)
- NRBF2 (nuclear receptor binding factor 2)
- IL10RB (interleukin 10 receptor subunit beta)
- SIRT1 (sirtuin 1)
- PFDN1 (prefoldin subunit 1)
- HOOK2 (hook microtubule tethering protein 2)
- NUDT13 (nudix hydrolase 13)
- TRIM22 (tripartite motif containing 22)
- DNAJC11 (DnaJ heat shock protein family (Hsp40) member C11)
- EXOSC9 (exosome component 9)
- GDI1 (GDP dissociation inhibitor 1)
- BRIX1 (biogenesis of ribosomes BRX1)
- ACVR1 (activin A receptor type 1)
- MLLT11 (MLLT11 transcription factor 7 cofactor)
- KCTD3 (potassium channel tetramerization domain containing 3)
- SMG9 (SMG9 nonsense mediated mRNA decay factor)
- LAX1 (lymphocyte transmembrane adaptor 1)
- B4GALT2 (beta-1,4-galactosyltransferase 2)
- ABCF1 (ATP binding cassette subfamily F member 1)
- TMEM131L (transmembrane 131 like)
- ZNF280D (zinc finger protein 280D)
- DUSP5 (dual specificity phosphatase 5)
- DNAJC3 (DnaJ heat shock protein family (Hsp40) member C3)
- FOXK2 (forkhead box K2)
- TRIM45 (tripartite motif containing 45)
- TVP23B (trans-golgi network vesicle protein 23 homolog B)
- INTS12 (integrator complex subunit 12)
- SKA1 (spindle and kinetochore associated complex subunit 1)
- TACC3 (transforming acidic coiled-coil containing protein 3)
- NACA4P (NACA family member 4, pseudogene)
- TARS2 (threonyl-tRNA synthetase 2, mitochondrial)
- HACD3 (3-hydroxyacyl-CoA dehydratase 3)
- GTF2F2 (general transcription factor IIF subunit 2)
- ANKHD1 (ankyrin repeat and KH domain containing 1)
- KNTC1 (kinetochore associated 1)
- TMEM53 (transmembrane protein 53)
- EHD4 (EH domain containing 4)
- ACSL4 (acyl-CoA synthetase long chain family member 4)
- GPR18 (G protein-coupled receptor 18)
- CCNT1 (cyclin T1)
- DCTN4 (dynactin subunit 4)
- DERL2 (derlin 2)
- SLC12A2 (solute carrier family 12 member 2)
- MED17 (mediator complex subunit 17)
- PLEKHM2 (pleckstrin homology and RUN domain containing M2)
- POTEKP (POTE ankyrin domain family member K, pseudogene)
- BRD9 (bromodomain containing 9)
- MAD2L1BP (MAD2L1 binding protein)
- EFL1 (elongation factor like GTPase 1)
- RBM14 (RNA binding motif protein 14)
- GLOD4 (glyoxalase domain containing 4)
- AP5S1 (adaptor related protein complex 5 subunit sigma 1)
- SHTN1 (shootin 1)
- MRPL28 (mitochondrial ribosomal protein L28)
- SCYL2 (SCY1 like pseudokinase 2)
- MEN1 (menin 1)
- YAF2 (YY1 associated factor 2)
- CHST4 (carbohydrate sulfotransferase 4)
- GEMIN6 (gem nuclear organelle associated protein 6)
- FPGS (folylpolyglutamate synthase)
- XYLT1 (xylosyltransferase 1)
- PSKH1 (protein serine kinase H1)
- ATG7 (autophagy related 7)
- PREP (prolyl endopeptidase)
- TBL1XR1 (TBL1X/Y related 1)
- ASF1B (anti-silencing function 1B histone chaperone)
- NHLRC2 (NHL repeat containing 2)
